Gene list: MGS1184 Murine age10w heart Lmna H222P knockin EDMD model homozygous v control GSE6398
Species: Mus musculus
Database: Enrichr library SysMyo Muscle Gene Sets
Study: GSE6398
Set type: genes differentially expressed in disease samples or models against controls
Resource: http://sys-myo.rhcloud.com/

Down-regulated or lower (84):
- 4833420G17Rik (RIKEN cDNA 4833420G17 gene)
- 4930470B04Rik (RIKEN cDNA 4930470B04 gene)
- 8030474K03Rik (RIKEN cDNA 8030474K03 gene)
- Aars2 (alanyl-tRNA synthetase 2, mitochondrial)
- Abcb10 (ATP-binding cassette, sub-family B member 10)
- Acot7 (acyl-CoA thioesterase 7)
- Adprhl1 (ADP-ribosylhydrolase like 1)
- Adss1 (adenylosuccinate synthase 1)
- Alas2 (aminolevulinic acid synthase 2, erythroid)
- Apln (apelin)
- Asb14 (ankyrin repeat and SOCS box-containing 14)
- Atp4b (ATPase, H+/K+ exchanging, beta polypeptide)
- Cd59a (CD59a antigen)
- Cdh4 (cadherin 4)
- Cebpb (CCAAT/enhancer binding protein beta)
- Cebpd (CCAAT/enhancer binding protein delta)
- Chac1 (ChaC, cation transport regulator 1)
- Coq10a (coenzyme Q10A)
- Cyfip2 (cytoplasmic FMR1 interacting protein 2)
- D2hgdh (D-2-hydroxyglutarate dehydrogenase)
- Ddit4 (DNA-damage-inducible transcript 4)
- Depp1 (DEPP1 autophagy regulator)
- Dgat2 (diacylglycerol O-acyltransferase 2)
- Dglucy (D-glutamate cyclase)
- Dlat (dihydrolipoamide S-acetyltransferase)
- Gpt (glutamic pyruvic transaminase, soluble)
- Frmd5 (FERM domain containing 5)
- Fxn (frataxin)
- G6pc3 (glucose 6 phosphatase, catalytic, 3)
- Galc (galactosylceramidase)
- Galm (galactose mutarotase)
- Galns (galactosamine (N-acetyl)-6-sulfatase)
- Gcdh (glutaryl-Coenzyme A dehydrogenase)
- Ghitm (growth hormone inducible transmembrane protein)
- Gm14169 (predicted gene 14169)
- Gm20611 (predicted gene 20611)
- Gm26782 (predicted gene, 26782)
- Gm43672
- Gpsm1 (G-protein signalling modulator 1 (AGS3-like, C. elegans))
- Herpud1 (homocysteine-inducible, endoplasmic reticulum stress-inducible, ubiquitin-like domain member 1)
- Hspa1b (heat shock protein family A (Hsp70) member 1B)
- Hsph1 (heat shock 105kDa/110kDa protein 1)
- Il13ra2 (interleukin 13 receptor, alpha 2)
- Ip6k3 (inositol hexaphosphate kinase 3)
- Kcna5 (potassium voltage-gated channel, shaker-related subfamily, member 5)
- Kxd1 (KxDL motif containing 1)
- Ldhd (lactate dehydrogenase D)
- Lgr6 (leucine-rich repeat-containing G protein-coupled receptor 6)
- Lynx1 (Ly6/neurotoxin 1)
- Lypd8l (LY6/PLAUR domain containing 8 like)
- Metrn (meteorin, glial cell differentiation regulator)
- Mrap (melanocortin 2 receptor accessory protein)
- Mrpl55 (mitochondrial ribosomal protein L55)
- Per1 (period circadian clock 1)
- Pgap2 (post-GPI attachment to proteins 2)
- Pigp (phosphatidylinositol glycan anchor biosynthesis, class P)
- Plaat1 (phospholipase A and acyltransferase 1)
- Prl2a1 (prolactin family 2, subfamily a, member 1)
- Prxl2b (peroxiredoxin like 2B)
- Pttg1 (pituitary tumor-transforming gene 1)
- Pxmp2 (peroxisomal membrane protein 2)
- Pyurf (Pigy upstream reading frame)
- Rapgef4 (Rap guanine nucleotide exchange factor (GEF) 4)
- Rgcc (regulator of cell cycle)
- Zfp36 (zinc finger protein 36)
- Rsrp1 (arginine/serine rich protein 1)
- Scnm1 (sodium channel modifier 1)
- Sgk1 (serum/glucocorticoid regulated kinase 1)
- Slc25a37 (solute carrier family 25, member 37)
- Slc36a2 (solute carrier family 36 (proton/amino acid symporter), member 2)
- Slc38a3 (solute carrier family 38, member 3)
- Smr2 (submaxillary gland androgen regulated protein 2)
- Stk25 (serine/threonine kinase 25 (yeast))
- Stom (stomatin)
- Tcim (transcriptional and immune response regulator)
- Tent5c (terminal nucleotidyltransferase 5C)
- Timp4 (tissue inhibitor of metalloproteinase 4)
- Tmem100 (transmembrane protein 100)
- Tmem147 (transmembrane protein 147)
- Tob2 (transducer of ERBB2, 2)
- Tsc22d3 (TSC22 domain family, member 3)
- Vwa8 (von Willebrand factor A domain containing 8)
- Wfdc1 (WAP four-disulfide core domain 1)
- Zfp296 (zinc finger protein 296)
